Organism: Homo sapiens
Source: Harmonizome dataset Carcinogenome Chemical Perturbation Carcinogenicity Signatures
Set type: small molecule perturbation
Association: gene-small molecule perturbation associations by differential expression of gene following small molecule perturbation
Measurement: gene expression by L1000 assay

Increased expression (28):
NOTCH1, PPARG, RPL39L, MYLK, CARMIL1, AMDHD2, HERC6, CIAO3, RPP38, NR1H2, PNKP, P4HTM, SRC, GSTZ1, CHMP6, DENND2D, LCN2, HLA-DMA, TCFL5, MAP7, STAP2, H2BC12, CCNA1, MVP, PHKA1,
SOCS2, VAT1, RXYLT1

Decreased expression (32):
MRPS2, ZNF586, ADI1, TLR4, MAP4K4, CCNB1, MAPK13, OXA1L, LDHD, SNX11, CCNB2, PCNA, DSG2, CNDP2, PCCB, TARBP1, FAIM, CTSD, HMGCS1, RAI14, SCAND1, IARS2, NCK1, PKIG, POLR2I,
TNFRSF21, SLC35F2, NRIP1, TLCD3A, MACF1, CAPNS1, CHST7

Set: CRCGN010_HEPG2_24H:B15
indole 10.05 um perturbation at 24 h in HEPG2 (Carcinogenome)
